# CPC006 PC3 6H-ingenol 3, 20-dibenzoate-10.0

Organism: Homo sapiens
Source: Enrichr library LINCS L1000 Chem Pert
Set type: genes differentially expressed after treatment with a drug or compound
Resource: https://clue.io/

Up-regulated or higher (39):
CAPN10, DPP3, C2CD5, COMMD4, APOE, ADCYAP1, HLF, ERAP1, PSIP1, ADD3, CDC25B, CEP97, FSTL3, NOP14-AS1, CGGBP1, CFH, C5, APOB, CPSF7, MNAT1, CALY, ENPP1, AIRIM, EBP, DPT,
CLN3, FOXI1, ARRB2, ANKRD12, CD81, ADH5, ATXN2L, APOA1, ARID5B, ARHGEF3, CALCB, ARHGEF6, LOXL3, CDC14B

Down-regulated or lower (13):
AGGF1, AKR1C1, ALDH7A1, AMZ2, ARMH3, CBX8, CHST3, EML3, FZR1, LMX1B, LPGAT1, MAPKAPK2, RECK
